DANCR-ASO_G0226950_05-DEGs
Homo sapiens, Enrichr library FANTOM6 lncRNA KD DEGs

Set type: genes differentially expressed after knockdown, knockout, mutation or overexpression of the named gene
Resource: https://fantom.gsc.riken.jp/6/

Up-regulated or higher (21):
GALNT5, ELL2, GADD45B, PGRMC2, MT2A, IL7R, NABP1, TXNRD1, TGFB2, MOSPD1, PLK2, BEX1, GLT1D1, SNAPC1, SERTAD1, MIR3193, CXorf38, ZNF622, PLCXD2, RPL13AP20, S1PR1

Down-regulated or lower (49):
LRCH2, PPP6R2, SHROOM1, MCAM, SARDH, MAP3K5, AACS, CRACR2A, ASAP3, LRRC58, ALX3, LPAR3, TANC1, RASSF8, FBLN1, DNAAF9, HTT, TSHZ3, FMR1, UBAC2, TMEM135, RNF166, EVI5L, TP53I11, PI4KA,
SLC38A11, FAM168A, MAP4, TRIM2, ITGBL1, LIMD1, IGF2R, KREMEN1, AGO1, RECK, SSH1, JAK1, CLUH, STX12, EPS15L1, CRYZL2P, ATP2C1, ADAMTS12, RNF144A, ABHD17C, TENM4, CAMK2D, NPDC1, FN1
